Gene list: Genes Associated With Increased H3K27ac Signals In HD Patients Vs Control PMID30811995
Species: Homo sapiens
Database: Enrichr library HDSigDB Human 2021
Study: PMID:30811995
Set type: gene signatures collected for Huntington's disease research
Resource: https://www.hdinhd.org/

Genes (65):
- FKBP5 (FKBP prolyl isomerase 5)
- TNR (tenascin R)
- DTX1 (deltex E3 ubiquitin ligase 1)
- SORCS2 (sortilin related VPS10 domain containing receptor 2)
- LAMC3 (laminin subunit gamma 3)
- IRAG1 (inositol 1,4,5-triphosphate receptor associated 1)
- RANBP3L (RAN binding protein 3 like)
- PSAPL1 (prosaposin like 1)
- KLHDC8B (kelch domain containing 8B)
- CDC42EP4 (CDC42 effector protein 4)
- CNTFR (ciliary neurotrophic factor receptor)
- NMT1 (N-myristoyltransferase 1)
- KCNIP3 (potassium voltage-gated channel interacting protein 3)
- VWF (von Willebrand factor)
- NTRK3 (neurotrophic receptor tyrosine kinase 3)
- CCDC33 (coiled-coil domain containing 33)
- TNS1 (tensin 1)
- TNFRSF1B (TNF receptor superfamily member 1B)
- CPSF7 (cleavage and polyadenylation specific factor 7)
- NRP2 (neuropilin 2)
- PRODH (proline dehydrogenase 1)
- TOGARAM2 (TOG array regulator of axonemal microtubules 2)
- VAC14 (VAC14 component of PIKFYVE complex)
- ADCY2 (adenylate cyclase 2)
- SEMA4B (semaphorin 4B)
- CRHR1 (corticotropin releasing hormone receptor 1)
- AQP1 (aquaporin 1 (Colton blood group))
- CPSF4L (cleavage and polyadenylation specific factor 4 like)
- SDK2 (sidekick cell adhesion molecule 2)
- ACOT11 (acyl-CoA thioesterase 11)
- SPPL2C (signal peptide peptidase like 2C)
- HIF3A (hypoxia inducible factor 3 subunit alpha)
- SEPTIN9 (septin 9)
- SPOCK1 (SPARC (osteonectin), cwcv and kazal like domains proteoglycan 1)
- PKD1L1 (polycystin 1 like 1, transient receptor potential channel interacting)
- TNFRSF1A (TNF receptor superfamily member 1A)
- VSIR (V-set immunoregulatory receptor)
- SPIDR (scaffold protein involved in DNA repair)
- ADAMTS10 (ADAM metallopeptidase with thrombospondin type 1 motif 10)
- NPTX2 (neuronal pentraxin 2)
- LINC02210-CRHR1 (LINC02210-CRHR1 readthrough)
- NFATC1 (nuclear factor of activated T cells 1)
- BAG3 (BAG cochaperone 3)
- FARP1 (FERM, ARH/RhoGEF and pleckstrin domain protein 1)
- ADCYAP1R1 (ADCYAP receptor type I)
- ASCC2 (activating signal cointegrator 1 complex subunit 2)
- MBL1P (mannose binding lectin 1, pseudogene)
- SH3RF1 (SH3 domain containing ring finger 1)
- FBLN1 (fibulin 1)
- ITGA11 (integrin subunit alpha 11)
- RASL12 (RAS like family 12)
- RGMA (repulsive guidance molecule BMP co-receptor a)
- PCBD1 (pterin-4 alpha-carbinolamine dehydratase 1)
- NEBL (nebulette)
- SLC44A3 (solute carrier family 44 member 3)
- MT4 (metallothionein 4)
- COL27A1 (collagen type XXVII alpha 1 chain)
- KRT7 (keratin 7)
- FAM107A (family with sequence similarity 107 member A)
- SLC1A2 (solute carrier family 1 member 2)
- CAMK2G (calcium/calmodulin dependent protein kinase II gamma)
- ZBTB16 (zinc finger and BTB domain containing 16)
- ACSBG1 (acyl-CoA synthetase bubblegum family member 1)
- KCNE2 (potassium voltage-gated channel subfamily E regulatory subunit 2)
- ITGA7 (integrin subunit alpha 7)
